AC-06-PO03_0.1uM
Homo sapiens, Harmonizome dataset NIBR DRUG-seq U2OS MoA Box Gene Expression Profiles

Dose=0.1uM, Erythromycin, NF-kappaB (NFKB) Activation Inhibitors;Motilin Receptor Agonists targeting MLNR (Novartis, 12560)

Link: https://pubchem.ncbi.nlm.nih.gov/compound/12560
Set type: drug perturbation
Association: gene-drug perturbation associations by differential expression of gene following drug perturbation
Measurement: gene expression by RNA-seq

Increased expression (5):
- C19orf33 (chromosome 19 open reading frame 33)
- RPS13 (ribosomal protein S13)
- RBM3 (RNA binding motif protein 3)
- RRP9 (ribosomal RNA processing 9, U3 small nucleolar RNA binding protein)
- NDUFS8 (NADH:ubiquinone oxidoreductase core subunit S8)
